DD-16-RV85_10uM
Homo sapiens, Harmonizome dataset NIBR DRUG-seq U2OS MoA Box Gene Expression Profiles

Dose=10uM, Methyl 2-{[(2-imino-4-oxo-1,3-thiazolidin-5-yl)acetyl]amino}-4,5-dimethylthiophene-3-carboxylate, Secreted Frizzled-related Protein-1 (SFRP-1) Inhibitors targeting SFRP1 (Novartis, 3147886)

Link: https://pubchem.ncbi.nlm.nih.gov/compound/3147886
Set type: drug perturbation
Association: gene-drug perturbation associations by differential expression of gene following drug perturbation
Measurement: gene expression by RNA-seq

Increased expression (3):
- SH2D4B (SH2 domain containing 4B)
- RPL23 (ribosomal protein L23)
- PPDPF (pancreatic progenitor cell differentiation and proliferation factor)

Decreased expression (6):
PROSER2, IL32, GPKOW, RHOB, HMGN3, AREL1
